Organism: Homo sapiens
Source: Enrichr library LINCS L1000 Chem Pert
Set type: genes differentially expressed after treatment with a drug or compound
Resource: https://clue.io/

Up-regulated or higher (144):
- ABI2 (abl interactor 2)
- ABI3BP (ABI family member 3 binding protein)
- ABL1 (ABL proto-oncogene 1, non-receptor tyrosine kinase)
- ACAP1 (ArfGAP with coiled-coil, ankyrin repeat and PH domains 1)
- ADAM20 (ADAM metallopeptidase domain 20)
- ADAMTS7 (ADAM metallopeptidase with thrombospondin type 1 motif 7)
- AK2 (adenylate kinase 2)
- AKR1C2 (aldo-keto reductase family 1 member C2)
- AKT3 (AKT serine/threonine kinase 3)
- ANP32E (acidic nuclear phosphoprotein 32 family member E)
- ANXA2P1 (annexin A2 pseudogene 1)
- ANXA2P2 (annexin A2 pseudogene 2)
- APOE (apolipoprotein E)
- APRT (adenine phosphoribosyltransferase)
- ARHGAP28 (Rho GTPase activating protein 28)
- ARID4B (AT-rich interaction domain 4B)
- ARID5B (AT-rich interaction domain 5B)
- ATP6V1F (ATPase H+ transporting V1 subunit F)
- ATXN10 (ataxin 10)
- AURKA (aurora kinase A)
- B4GALT4 (beta-1,4-galactosyltransferase 4)
- BATF (basic leucine zipper ATF-like transcription factor)
- BAX (BCL2 associated X, apoptosis regulator)
- BAZ2A (bromodomain adjacent to zinc finger domain 2A)
- BCKDK (branched chain keto acid dehydrogenase kinase)
- BHLHE40 (basic helix-loop-helix family member e40)
- BIRC5 (baculoviral IAP repeat containing 5)
- C6orf47 (chromosome 6 open reading frame 47)
- CA12 (carbonic anhydrase 12)
- CACNA1D (calcium voltage-gated channel subunit alpha1 D)
- CACNA1G (calcium voltage-gated channel subunit alpha1 G)
- CACYBP (calcyclin binding protein)
- CAPN10 (calpain 10)
- CASP10 (caspase 10)
- CBFA2T2 (CBFA2/RUNX1 partner transcriptional co-repressor 2)
- CBLL1 (Cbl proto-oncogene like 1)
- CCDC144A (coiled-coil domain containing 144A)
- CCL8 (C-C motif chemokine ligand 8)
- CCND1 (cyclin D1)
- CDC20 (cell division cycle 20)
- CDHR1 (cadherin related family member 1)
- CDK2 (cyclin dependent kinase 2)
- CDK4 (cyclin dependent kinase 4)
- CDS2 (CDP-diacylglycerol synthase 2)
- CEP68 (centrosomal protein 68)
- CFAP45 (cilia and flagella associated protein 45)
- CHRDL1 (chordin like 1)
- CIAPIN1 (cytokine induced apoptosis inhibitor 1)
- CIZ1 (CDKN1A interacting zinc finger protein 1)
- CLCN7 (Cl-/H+ antiporter 7)
- CLEC4A (C-type lectin domain family 4 member A)
- CLEC4M (C-type lectin domain family 4 member M)
- CLPX (caseinolytic mitochondrial matrix peptidase chaperone subunit X)
- CLTA (clathrin light chain A)
- CLU (clusterin)
- COL1A1 (collagen type I alpha 1 chain)
- COLEC12 (collectin subfamily member 12)
- COLQ (collagen like tail subunit of asymmetric acetylcholinesterase)
- COPS8 (COP9 signalosome subunit 8)
- CR2 (complement C3d receptor 2)
- CRISP1 (cysteine rich secretory protein 1)
- CROCCP3 (CROCC pseudogene 3)
- CUL4B (cullin 4B)
- CYP2E1 (cytochrome P450 family 2 subfamily E member 1)
- DBH (dopamine beta-hydroxylase)
- DBP (D-box binding PAR bZIP transcription factor)
- DCAF6 (DDB1 and CUL4 associated factor 6)
- DCPH1 (damage control phosphatase 1)
- DENR (density regulated re-initiation and release factor)
- DIP2A (DIP2 acetate--CoA ligase A)
- DLGAP1 (DLG associated protein 1)
- DLGAP4 (DLG associated protein 4)
- DMPK (DM1 protein kinase)
- DNAJC9 (DnaJ heat shock protein family (Hsp40) member C9)
- DNMT3L (DNA methyltransferase 3 like)
- DOCK9 (dedicator of cytokinesis 9)
- DSG2 (desmoglein 2)
- DST (dystonin)
- DTL (denticleless E3 ubiquitin protein ligase adapter)
- DUSP22 (dual specificity phosphatase 22)
- DUSP3 (dual specificity phosphatase 3)
- EDA (ectodysplasin A)
- EDEM3 (ER degradation enhancing alpha-mannosidase like protein 3)
- ELOC (elongin C)
- EMC8 (ER membrane protein complex subunit 8)
- ENSA (endosulfine alpha)
- EP400 (E1A binding protein p400)
- EPRS1 (glutamyl-prolyl-tRNA synthetase 1)
- EPS15L1 (epidermal growth factor receptor pathway substrate 15 like 1)
- ERLIN1 (ER lipid raft associated 1)
- ETS2 (ETS proto-oncogene 2, transcription factor)
- FAM53C (family with sequence similarity 53 member C)
- FBXL6 (F-box and leucine rich repeat protein 6)
- FBXO11 (F-box protein 11)
- FBXO9 (F-box protein 9)
- FOXJ2 (forkhead box J2)
- FOXM1 (forkhead box M1)
- GHR (growth hormone receptor)
- GMNN (geminin DNA replication inhibitor)
- GNB5 (G protein subunit beta 5)
- GPC1 (glypican 1)
- GPER1 (G protein-coupled estrogen receptor 1)
- GPR12 (G protein-coupled receptor 12)
- HBS1L (HBS1 like translational GTPase)
- HERC5 (HECT and RLD domain containing E3 ubiquitin protein ligase 5)
- HIPK1 (homeodomain interacting protein kinase 1)
- HMBS (hydroxymethylbilane synthase)
- HUS1 (HUS1 checkpoint clamp component)
- IGF1R (insulin like growth factor 1 receptor)
- IGHM (immunoglobulin heavy constant mu)
- IL17RC (interleukin 17 receptor C)
- INF2 (inverted formin 2)
- IPPK (inositol-pentakisphosphate 2-kinase)
- JPT2 (Jupiter microtubule associated homolog 2)
- KANSL1L (KAT8 regulatory NSL complex subunit 1 like)
- KBTBD11 (kelch repeat and BTB domain containing 11)
- KCNK5 (potassium two pore domain channel subfamily K member 5)
- KLHL27 (kelch like family member 27)
- KRT31 (keratin 31)
- MIA2 (MIA SH3 domain ER export factor 2)
- MSH6 (mutS homolog 6)
- NAXD (NAD(P)HX dehydratase)
- NOTCH1 (notch receptor 1)
- NR0B1 (nuclear receptor subfamily 0 group B member 1)
- NR0B2 (nuclear receptor subfamily 0 group B member 2)
- NR3C1 (nuclear receptor subfamily 3 group C member 1)
- PLA2G2E (phospholipase A2 group IIE)
- PMAIP1 (phorbol-12-myristate-13-acetate-induced protein 1)
- PPP1CA (protein phosphatase 1 catalytic subunit alpha)
- PTK2B (protein tyrosine kinase 2 beta)
- RAD50 (RAD50 double strand break repair protein)
- REG1CP (regenerating family member 1 gamma, pseudogene)
- SMC1A (structural maintenance of chromosomes 1A)
- STK10 (serine/threonine kinase 10)
- SYNGR3 (synaptogyrin 3)
- TATDN2 (TatD DNase domain containing 2)
- TAX1BP1 (Tax1 binding protein 1)
- TENT4A (terminal nucleotidyltransferase 4A)
- THAP1 (THAP domain containing 1)
- TMEM258 (transmembrane protein 258)
- TRAPPC3 (trafficking protein particle complex subunit 3)
- TRIM2 (tripartite motif containing 2)
- VWA7 (von Willebrand factor A domain containing 7)
- WSB1 (WD repeat and SOCS box containing 1)

Down-regulated or lower (68):
ACAD8, ADGRE3, ANKRD27, APOA1, ARL1, ARNT, ASNS, ATP6V0C, BID, CCNK, CD47, CDC16, CDKL5, CHRNA4, CIAO3, CLDN11, CNOT4, COL5A1, COX5B, CREM, CSGALNACT2, CYP3A43, DDX28, DNAH9, EED,
EHD3, EIF4EBP1, FAM215A, FAM222B, FOLH1, FOXJ3, GABRG2, GNAS, GNB3, GPLD1, GPX7, GUCY1A2, GYG2, H2AC6, HAL, HOXB8, HTR3A, IDS, IKBKE, KAT7, KIFBP, KRT12, MAPKAPK5, MBNL1, NPAS2,
NQO2, PPP1R14B, PTPN21, PTPRC, QTGAL, RAD9A, RALA, RPAP1, SLC37A4, SLC38A7, SOX11, TAF6, TGFBR2, TIMM17B, TNIP1, WASF3, WASHC3, WWC2

Gene list: CPC005 A375 24H-bibu 1361 dihydrochloride-10.0
